Fumaric acid_RPMI-7951
Homo sapiens, Harmonizome dataset Tahoe Therapeutics Tahoe 100M Perturbation Atlas

Fumaric acid perturbation in RPMI-7951 cell line (Tahoe Therapeutics)

Set type: drug perturbation
Association: gene-drug perturbation associations by differential expression of gene following drug perturbation
Measurement: gene expression by RNA-seq

Increased expression (100):
- MYH9 (myosin heavy chain 9)
- PGK1 (phosphoglycerate kinase 1)
- VIM (vimentin)
- COL7A1 (collagen type VII alpha 1 chain)
- CEMIP (cell migration inducing hyaluronidase 1)
- EEF2 (eukaryotic translation elongation factor 2)
- HNRNPA2B1 (heterogeneous nuclear ribonucleoprotein A2/B1)
- VEGFA (vascular endothelial growth factor A)
- LOC112694756 (uncharaterized LOC112694756)
- KCNMA1 (potassium calcium-activated channel subfamily M alpha 1)
- SLC6A6 (solute carrier family 6 member 6)
- FAM20C (FAM20C golgi associated secretory pathway kinase)
- PLEC (plectin)
- BHLHE40 (basic helix-loop-helix family member e40)
- NDRG1 (N-myc downstream regulated 1)
- ITGA5 (integrin subunit alpha 5)
- TIMP3 (TIMP metallopeptidase inhibitor 3)
- PPP1R15A (protein phosphatase 1 regulatory subunit 15A)
- NONO (non-POU domain containing octamer binding)
- GNPDA1 (glucosamine-6-phosphate deaminase 1)
- COL5A1 (collagen type V alpha 1 chain)
- SOD2 (superoxide dismutase 2)
- FLNA (filamin A)
- SUPT5H (SPT5 homolog, DSIF elongation factor subunit)
- SLC2A1 (solute carrier family 2 member 1)
- TRIO (trio Rho guanine nucleotide exchange factor)
- SERPINE1 (serpin family E member 1)
- HNRNPU (heterogeneous nuclear ribonucleoprotein U)
- RLIM (ring finger protein, LIM domain interacting)
- ANKRD11 (ankyrin repeat domain 11)
- NUMA1 (nuclear mitotic apparatus protein 1)
- FLNB (filamin B)
- CALR (calreticulin)
- PTPRF (protein tyrosine phosphatase receptor type F)
- ACTN1 (actinin alpha 1)
- PSD3 (pleckstrin and Sec7 domain containing 3)
- FTH1 (ferritin heavy chain 1)
- MLPH (melanophilin)
- HNRNPA3 (heterogeneous nuclear ribonucleoprotein A3)
- HLA-C (major histocompatibility complex, class I, C)
- PFKFB4 (6-phosphofructo-2-kinase/fructose-2,6-biphosphatase 4)
- TNIP1 (TNFAIP3 interacting protein 1)
- TMEM178B (transmembrane protein 178B)
- DIDO1 (death inducer-obliterator 1)
- LMNA (lamin A/C)
- SRRM2 (serine/arginine repetitive matrix 2)
- CEP250 (centrosomal protein 250)
- TPM1 (tropomyosin 1)
- DIP2C (DIP2 acetate--CoA ligase C (putative))
- GRB10 (growth factor receptor bound protein 10)
- FMNL2 (formin like 2)
- C1D (C1D nuclear receptor corepressor)
- HNRNPA1 (heterogeneous nuclear ribonucleoprotein A1)
- COL6A2 (collagen type VI alpha 2 chain)
- KIRREL1 (kirre like nephrin family adhesion molecule 1)
- MAP4K4 (mitogen-activated protein kinase kinase kinase kinase 4)
- CD109 (CD109 molecule)
- NIBAN2 (niban apoptosis regulator 2)
- APP (amyloid beta precursor protein)
- SPOCK1 (SPARC (osteonectin), cwcv and kazal like domains proteoglycan 1)
- CXCL8 (C-X-C motif chemokine ligand 8)
- MMP2 (matrix metallopeptidase 2)
- ZMIZ1 (zinc finger MIZ-type containing 1)
- DDIT4 (DNA damage inducible transcript 4)
- TMSB4X (thymosin beta 4 X-linked)
- ARFGAP1 (ARF GTPase activating protein 1)
- INSIG2 (insulin induced gene 2)
- SPTBN1 (spectrin beta, non-erythrocytic 1)
- NAV2 (neuron navigator 2)
- SEC61A1 (SEC61 translocon subunit alpha 1)
- EIF4H (eukaryotic translation initiation factor 4H)
- CNOT12 (CCR4-NOT transcription complex subunit 12)
- MSN (moesin)
- EYA1 (EYA transcriptional coactivator and phosphatase 1)
- RPL3 (ribosomal protein L3)
- MED15 (mediator complex subunit 15)
- PER1 (period circadian regulator 1)
- IGFN1 (immunoglobulin like and fibronectin type III domain containing 1)
- FAM13A (family with sequence similarity 13 member A)
- HNRNPH1 (heterogeneous nuclear ribonucleoprotein H1)
- HUWE1 (HECT, UBA and WWE domain containing E3 ubiquitin protein ligase 1)
- AMPD3 (adenosine monophosphate deaminase 3)
- MIDEAS (mitotic deacetylase associated SANT domain protein)
- EDEM1 (ER degradation enhancing alpha-mannosidase like protein 1)
- TGM2 (transglutaminase 2)
- DYNC1H1 (dynein cytoplasmic 1 heavy chain 1)
- KLF7 (KLF transcription factor 7)
- HNRNPD (heterogeneous nuclear ribonucleoprotein D)
- MNMIP1 (manchette microtubule inner protein 1)
- EEF1A1 (eukaryotic translation elongation factor 1 alpha 1)
- SH3PXD2A (SH3 and PX domains 2A)
- RPL4 (ribosomal protein L4)
- KDM3A (lysine demethylase 3A)
- COPG1 (coat protein complex I subunit gamma 1)
- IGFBP3 (insulin like growth factor binding protein 3)
- RPN1 (ribophorin I)
- DSCAM (DS cell adhesion molecule)
- MAD1L1 (mitotic arrest deficient 1 like 1)
- PDPK1 (3-phosphoinositide dependent protein kinase 1)
- SEPTIN2 (septin 2)

Decreased expression (100):
GAPDH, FN1, ITGB1, CD44, HSPA5, STC1, FTL, HSP90B1, PDIA3, MT2A, STAT1, SPARC, COL1A1, GOLGA4, B2M, IFI16, NRP1, ZBTB20, SP100, IFI6, ACTR2, POTEF, PARP14, DLG1, FRMD4A,
CDCP1, USP34, MAP4, UBC, PABPC1, NUCKS1, MBNL1, HSP90AA1, H1-0, TASOR2, PNRC1, SVIL, EIF2AK2, ZEB1, RPS2, CANX, IER3, BMPR2, ZBTB38, P4HA1, LOC102724023, MAGI2, DCBLD2, SAMD9, RAB1A,
SEPTIN7, TCF12, TAX1BP1, DSTN, RYBP, PPIB, CLTC, FHIT, LOX, SETD5, S100A10, MAP3K2, IMMP2L, FBN1, WASF2, CLIC4, SEC24A, CSNK1A1, RPS6, KPNA4, GNAS, THY1, ATP2B1, LRCH3, NKTR,
XAF1, IL1B, TBL1XR1, KMT2E, ZFP36L1, RBMS3, ZNF644, ARID4B, MBD5, RPL32, CALM2, NFE2L2, RPS6KA3, MTDH, NF1, GLG1, COL1A2, ADNP, TIMP1, ERBIN, EXOC6B, IFIH1, ASPH, XRN1, VMP1
